# Dcv-Gsh

Organism: Homo sapiens
Source: Enrichr library LINCS L1000 Chem Pert Consensus Sigs
Set type: genes differentially expressed after treatment with a drug or compound
Resource: https://maayanlab.cloud/sigcom-lincs/#/Download

Up-regulated or higher (248):
RGS2 FAR2 AQP9 UPP1 TSPYL5 TUBB2A CYB5A DHRS9 AURKA ATP10B MALL PYCARD SEL1L3 MARCKS CD36 HMGB3 MT1E CLDN4 PCSK1 AKR1C2 ID1 SPOCK2 USP7 GINS2 AMPH
FABP4 LPL HAL COL9A3 PON3 SPINT2 HIGD1A SNAP25 CDH1 SERPINA3 CACNA2D2 GPX2 TAGLN2 HSPA14 CCNA2 KPNA2 BASP1 TMT1A CHKA EMP2 UCHL3 CYP1A1 TEAD4 SPINK1 ADGRG6
CAPG PLK1 GFOD1 PLA2G2A FXYD5 PKP2 EPCAM KDM5D MBP CCRL2 CHST15 FST WASHC4 C5 PHTF2 KRT20 ZG16 PHKA1 AQP3 PPFIBP2 CA2 MYBL1 BLM FABP1 GGH
CCNB1 COLEC12 TACSTD2 IDI1 ANKRD28 MAL LXN CKAP2 CCNB2 EIF5A GATA2 TPX2 HMGCS1 SCG5 KIF18B STK10 UGT2B28 UGT2B17 SPINK4 ARL6IP1 IRF6 SLC26A3 CALML5 MYH14 NR4A1
OXA1L COL2A1 APOC1 NBL1 CDCA3 KLF4 ICAM2 SLC38A1 NYNRIN MAMLD1 CKS2 HMMR ROCK2 CLCA1 SERPINF1 NUAK1 ARHGAP45 MYO1B DNM1L AZGP1 TKTL1 SCNN1A ETS2 LUM CXADR
FGFR3 LMCD1 KRT2 HJURP DEK AGT PLS3 KLRB1 NGRN PBX3 UBE2C CYBA CYP51A1 CDCA4 GPRC5B GCH1 NR4A2 PTPRN2 DMBT1 FABP5 TXNDC9 CDK1 AURKB MAP7 PSAT1
THBS2 DDX39A PLAC8 PHACTR2 THBS1 ASPM EEF1E1 GCLM CENPE GOT1 SFTPB SPATS2L PRC1 PCK1 PBK TNS3 ACTN1 S100A14 TACC3 ZWILCH CREM DLGAP5 BIRC5 ESRP1 FCGBP
RPS4Y1 MGLL BEX3 AKR1C1 KRT5 ACAA2 BUB1 CXCL14 RPE EIF1AY OIP5 SRSF7 DHCR7 S100P TIMP3 FOS COX7B SRSF1 RRBP1 RXRA VNN2 KIF4A ABAT PPP1R13B RPS6KA3
TTK JCHAIN KIF20A KRT18 LIMA1 MYBL2 AKR1B10 TDO2 TJP2 HSPA2 PLXNA2 TDP2 PTTG1 TPD52 MYH10 MFAP2 MUC2 TLR4 CDKN3 ACAT2 DSP CENPF TOP2A SLC27A2 KLK5
GAL S100A2 KLF10 NRIP3 FGL1 GMFG STXBP6 MAP2K6 PRKCZ FASN CREB1 TUBA4A RHOBTB3 ACSL3 CASP10 SAMSN1 PLIN2 APOC2 POLE2 ALDH1A1 CDC20 MT1M MT1F

Down-regulated or lower (247):
ABCC3, ACKR3, ADGRG2, ADO, AMACR, AMIGO2, ANK2, ANO1, AOX1, APOBEC3G, APOL1, APOL2, AREG, ARFGAP3, ARHGEF6, ASPH, BAALC, BHLHE41, BMP2, BPGM, BRD3OS, BST2, C1R, C7, CADPS2,
CBX6, CBX7, CCN1, CCN3, CD163, CD1E, CD44, CD74, CD9, CDKN2A, CIAO3, CLEC5A, CLGN, CLIP3, CNN1, COL14A1, COL15A1, CRIP2, CRISP3, CRYAB, CSGALNACT1, CSRP2, CTSB, CTSO, CXCL1,
CXCL2, CXCL3, CXCL5, CXCL8, CYBB, CYP11B1, DCBLD2, DEPTOR, DERL1, DES, DIXDC1, DLX5, DNALI1, DPYSL2, DPYSL3, DZIP1, E2F2, EFEMP1, EHD3, EIF2S3, ELANE, ENO2, ENPP4, EPHA3, EPHX1,
ERAP2, ESR1, ETV5, EYA2, FAM168A, FDXR, FHL1, FHOD3, FYCO1, FZD6, GABRP, GBP1, GBP2, GLG1, GLUL, GMPR, GNA15, GNAI1, GOLM1, GPM6A, GPNMB, GREB1, GSDME, GULP1, HDAC9,
HGF, HLA-DRA, HLA-DRB1, HOXB2, HSP90B1, HSPA8, HSPB7, ICAM1, IDO1, IFI16, IFI44, IFI44L, IFIT3, IGFBP3, IGFBP5, IGLL1, IKZF1, IL15RA, IRS1, ITGA8, ITM2A, KCNK3, KCNN4, KIF5C, KRT13,
LAMB2, LARP6, LDLRAD4, LGR5, LMOD1, LPIN2, LRIG1, LRP12, LRRN3, LTBP3, LY6E, LY75, MAGEA3, MAGEA6, MAOB, MAP1A, MATN2, MEST, MMP1, MN1, MPO, MSLN, MX1, MYH11, MYRF,
NCAM1, NDP, NDRG1, NFATC3, NLGN4X, NME5, NOTCH3, NRCAM, NRP1, NT5E, NTRK2, OSMR, PALLD, PAM, PARP2, PCSK5, PDGFC, PDLIM4, PEX11A, PFKFB3, PHLDA3, PID1, PIK3R1, PLAAT4, PLAT,
PLTP, PLXNB2, PNMA1, PPIB, PROM1, PSAP, PSCA, PTCH1, PTGS2, PTN, RARRES1, RASA4, RBPMS, RCN1, RGL1, RND3, RRAGD, RRAS, S100A8, S100A9, SACS, SALL1, SAT1, SCGB1D2, SCGB2A1,
SCGB2A2, SCPEP1, SEMA3B, SEMA3C, SERINC5, SERPINA5, SERPINB4, SESN1, SFRP1, SFRP4, SIGLEC15, SLC16A4, SLC1A1, SLC39A14, SLC47A1, SLC4A4, SLC6A8, SLIT2, SORBS2, SPOCK1, SSPN, ST18, STAR, STC1, TACC1,
TBXA2R, TFPI2, TGFBR3, THBS4, TMEM132A, TMOD1, TMX4, TNC, TNFRSF11B, TNIP1, TPD52L1, TPM2, TPPP3, TPSB2, TSC22D1, VCAM1, VLDLR, VPREB1, YIPF3, ZBTB16, ZEB2, ZMAT3
